Organism: Homo sapiens
Source: Enrichr library LINCS L1000 Chem Pert
Set type: genes differentially expressed after treatment with a drug or compound
Resource: https://clue.io/

Up-regulated or higher (85):
AAK1, ABCA5, ABCD3, ADAMTS7, ADSL, AK2, AKAP9, ANGPTL2, ANKRA2, AOX1, AQP1, ARHGAP25, ARMH3, ATN1, ATP2A3, AURKA, BCR, BEST2, CACNB2, CALU, CAPRIN1, CAST, CATSPERG, CAV1, CCNC,
CD164, CD44, CDHR1, CDKN2A, CGA, CHD4, CHMP1B, CMAS, COL16A1, COL1A1, CSH1, CTBP1, CYLD, DR1, EIF5, EPHX2, EPOR, ERBB3, ERLIN1, ESRRA, FOXO3, FTSJ1, GRID2, GYS1, HGF,
HSPG2, IER3, IL17RC, ILK, ITGB1BP1, JPT2, KIF18B, KRIT1, LAMB4, LAP3, LRRC15, MRPL24, MTCL1, NAXD, NMT1, NOSIP, NPY, NR3C1, OPRM1, POU4F3, PPWD1, PTK2B, PTPRC, RNPS1, SLC26A1,
SMC1A, SMYD3, SUB1, TMT1A, TP53, TRAP1, TRIM13, UTP14A, ZNF821, ZNF83

Down-regulated or lower (63):
- KDSR (3-ketodihydrosphingosine reductase)
- ADAMTS2 (ADAM metallopeptidase with thrombospondin type 1 motif 2)
- POLR1HASP (POLR1H antisense, pseudogene)
- TGM2 (transglutaminase 2)
- DLG1 (discs large MAGUK scaffold protein 1)
- CRYGC (crystallin gamma C)
- PLSCR4 (phospholipid scramblase 4)
- ZNF839 (zinc finger protein 839)
- CDC5L (cell division cycle 5 like)
- PIH1D1 (PIH1 domain containing 1)
- DPF2 (double PHD fingers 2)
- ANO10 (anoctamin 10)
- C3orf36 (chromosome 3 putative open reading frame 36)
- KLHL22 (kelch like family member 22)
- PLSCR2 (phospholipid scramblase 2)
- EPB41L2 (erythrocyte membrane protein band 4.1 like 2)
- ZNHIT1 (zinc finger HIT-type containing 1)
- BCL2L13 (BCL2 like 13)
- CDC14B (cell division cycle 14B)
- PFKL (phosphofructokinase, liver type)
- CD164 (CD164 molecule)
- CDC42BPA (CDC42 binding protein kinase alpha)
- LRRC41 (leucine rich repeat containing 41)
- CD80 (CD80 molecule)
- TXLNA (taxilin alpha)
- CCDC144A (coiled-coil domain containing 144A)
- ZRSR2 (zinc finger CCCH-type, RNA binding motif and serine/arginine rich 2)
- CAPN10 (calpain 10)
- ZPBP (zona pellucida binding protein)
- PSMG1 (proteasome assembly chaperone 1)
- ZNRF4 (zinc and ring finger 4)
- ASTE1 (asteroid structure-specific endonuclease 1)
- ARF1 (ARF GTPase 1)
- COL11A1 (collagen type XI alpha 1 chain)
- C1orf54 (chromosome 1 open reading frame 54)
- DOCK9 (dedicator of cytokinesis 9)
- GABBR2 (gamma-aminobutyric acid type B receptor subunit 2)
- PSMB10 (proteasome 20S subunit beta 10)
- CNOT1 (CCR4-NOT transcription complex subunit 1)
- FPGS (folylpolyglutamate synthase)
- HSPH1 (heat shock protein family H (Hsp110) member 1)
- ARHGAP35 (Rho GTPase activating protein 35)
- ARMC6 (armadillo repeat containing 6)
- EFCAB14 (EF-hand calcium binding domain 14)
- DOCK10 (dedicator of cytokinesis 10)
- PLS1 (plastin 1)
- HNRNPD (heterogeneous nuclear ribonucleoprotein D)
- LGALS8 (galectin 8)
- COLGALT2 (collagen beta(1-O)galactosyltransferase 2)
- ATF7IP (activating transcription factor 7 interacting protein)
- CX3CL1 (C-X3-C motif chemokine ligand 1)
- PPP1R17 (protein phosphatase 1 regulatory subunit 17)
- ZNF93 (zinc finger protein 93)
- EPRS1 (glutamyl-prolyl-tRNA synthetase 1)
- PRKG1 (protein kinase cGMP-dependent 1)
- ACTL7A (actin like 7A)
- ZP2 (zona pellucida glycoprotein 2)
- ARMC8 (armadillo repeat containing 8)
- ZNF84 (zinc finger protein 84)
- MELK (maternal embryonic leucine zipper kinase)
- MYO1F (myosin IF)
- VEGFA (vascular endothelial growth factor A)
- BLMH (bleomycin hydrolase)

Gene set: CPC006 WSUDLCL2 6H-phorbol-12-myristate-13-acetate (pma)-10.0
